ORC2
Homo sapiens, Harmonizome dataset CM4AI KOLF21J CRISPRi Gene Perturbation Atlas

origin recognition complex, subunit 2. The origin recognition complex (ORC) is a highly conserved six subunits protein complex essential for the initiation of the DNA replication in eukaryotic cells. Studies in yeast demonstrated that ORC binds specifically to origins of replication and serves as a platform for the assembly of additional initiation factors such as Cdc6 and Mcm proteins. The protein encoded by this gene is a subunit of the ORC complex. This protein forms a core complex with ORC3, -4, and -5. It also interacts with CDC45 and MCM10, which are proteins known to be important for the initiation of DNA replication. This protein has been demonstrated to specifically associate with the origin of replication of Epstein-Barr virus in human cells, and is thought to be required for DNA replication from viral origin of replication. Alternatively spliced transcript variants have been found, one of which is a nonsense-mediated mRNA decay candidate. [provided by RefSeq, Oct 2010] (NCBI Entrez Gene Database, 4999)

Set type: gene perturbation
Association: gene-gene perturbation associations by differential expression of gene A following perturbation of gene B
Measurement: gene expression by RNA-seq

Increased expression (235):
CARD14, SGPP2, SLC25A42, SLC16A8, LRG1, ASB16, CIITA, TNFSF13, PNCK, C19orf38, BRINP2, AZGP1, PCDHGB3, NCF2, ADAMTS4, CHRND, FAM180A, GIP, BTC, MUC1, RAX, BTLA, ATXN7L2, HORMAD1, UBE2H,
CA7, B3GALT2, TCEAL1, ABCA4, ZNF804A, KIAA1755, CLCF1, NPB, DGKG, PCDHGA11, ALDH1A3, ALDH1A2, CYP27B1, GALR2, OR2J2, PTGER3, PTGER4, HCST, CHL1, SHD, TMEM200C, NT5E, GRIN2C, ADH6, LGALS2,
CD36, FAM240C, PCDHGA9, GBP4, ZNF728, MCHR1, PANK4, CAPN6, HEY1, OR56B2, LPIN3, ABCC11, SQOR, LOC122539214, SPACA9, MAP3K4-AS1, REELD1, C17orf113, IHO1, MEIOSIN, TMEM270, H2BC14, SPDYE9, SPACDR, TAFA3,
GCK, TRPA1, SLC22A8, COL6A6, PEX12, TNFRSF1B, CLDN2, VIT, CACNA1G, ARL5C, IFIT1, PRB2, P2RY2, UROC1, MIA, SH3TC2, CNTN3, ASIC4, WNT9B, GDF7, SAMD15, PTH, BLNK, BARX1, PRR4,
SLC12A5, GPR6, PDCL2, ARR3, ANKRD63, BPIFB1, WFDC9, ADAM7, ALDH3B1, GABRR1, ISL2, CHI3L2, ZCCHC18, NUTM1, RSPH10B2, CTF1, TMEM132D, TMEM132E, GAB3, NOG, TTLL11, RGS13, SLC13A5, AMIGO1, GSTT2B,
PDZRN4, ARL13A, ADAP1, C11orf42, ADCY4, CEND1, CCDC78, DRC1, TMEM255B, FCER1G, GOLGA8M, SEZ6L, KLHL10, MSMP, SLC17A8, RBM24, RASL11A, AMN, SPHKAP, OTOP1, OR4D1, NOBOX, LHX2, CALY, ITGAM,
DACT3, TFAP2E, PXT1, AMDHD1, TMPRSS15, TMEM86A, SLC34A2, HHIPL1, ITLN2, ADIRF, TRPM1, RAB3IL1, NAP1L5, ABCA10, SULT2B1, SMYD1, GPBAR1, CLEC2A, ZNF534, IL32, PYHIN1, ZNF365, NPIPB15, GH2, NGB,
NTNG2, RHAG, LRRC31, SAPCD2, BPNT1, MYO3B, LAMA3, XIRP2, HHAT, ZNF345, SNX31, INKA1, BAG5, ZNG1A, KCTD16, SPOP, FURIN, ABHD14A, SCN7A, AFDN, HMGN3, MYCN, MYO15A, ZNF222, FSTL3,
PRSS50, NPIPB2, ZNF165, LARS2, BICRA, AGTRAP, FMO4, SLC39A8, ACADM, COL4A5, THNSL1, FOXO1, PTGR2, ZBTB38, KDR, CBX2, MYO1E, TAMM41, PPM1D, GABRA5, TMEM198, CFAP43, HPGD, DCLRE1B, ZNF782,
AHSA1, GPC2, BLZF1, KRI1, ZNF69, RNF125, PCNT, EFHC2, ALAD, TBL1XR1

Decreased expression (113):
- GPR162 (G protein-coupled receptor 162)
- PLA2G15 (phospholipase A2 group XV)
- IRX3 (iroquois homeobox 3)
- NRG4 (neuregulin 4)
- INPP5J (inositol polyphosphate-5-phosphatase J)
- ATP2B2 (ATPase plasma membrane Ca2+ transporting 2)
- ADPRH (ADP-ribosylarginine hydrolase)
- MTO1 (mitochondrial tRNA translation optimization 1)
- MAPK7 (mitogen-activated protein kinase 7)
- FNDC5 (fibronectin type III domain containing 5)
- ABCG1 (ATP binding cassette subfamily G member 1)
- RASD1 (ras related dexamethasone induced 1)
- ANG (angiogenin)
- REM2 (RRAD and GEM like GTPase 2)
- KLHL35 (kelch like family member 35)
- ZNF668 (zinc finger protein 668)
- CCDC68 (coiled-coil domain containing 68)
- KBTBD12 (kelch repeat and BTB domain containing 12)
- MEI1 (meiotic double-stranded break formation protein 1)
- FBLN7 (fibulin 7)
- SLC39A4 (solute carrier family 39 member 4)
- FAM43A (family with sequence similarity 43 member A)
- RAB26 (RAB26, member RAS oncogene family)
- FAM178B (family with sequence similarity 178 member B)
- SLC9A6 (solute carrier family 9 member A6)
- SMKR1 (small lysine rich protein 1)
- TUBA8 (tubulin alpha 8)
- LAT (linker for activation of T cells)
- SHISAL1 (shisa like 1)
- CBX4 (chromobox 4)
- HSD17B8 (hydroxysteroid 17-beta dehydrogenase 8)
- RBPJL (recombination signal binding protein for immunoglobulin kappa J region like)
- PHETA2 (PH domain containing endocytic trafficking adaptor 2)
- CNPY2 (canopy FGF signaling regulator 2)
- TMEM61 (transmembrane protein 61)
- SH2D4B (SH2 domain containing 4B)
- MAGEL2 (MAGE family member L2)
- CEL (carboxyl ester lipase)
- QPCT (glutaminyl-peptide cyclotransferase)
- ZNF837 (zinc finger protein 837)
- KLC3 (kinesin light chain 3)
- PCYOX1L (prenylcysteine oxidase 1 like)
- ZFPL1 (zinc finger protein like 1)
- C19orf53 (chromosome 19 open reading frame 53)
- RTL10 (retrotransposon Gag like 10)
- NSFL1C (NSFL1 cofactor)
- SYNRG (synergin gamma)
- TIMP2 (TIMP metallopeptidase inhibitor 2)
- TBP (TATA-box binding protein)
- ZNF19 (zinc finger protein 19)
- ZNF514 (zinc finger protein 514)
- MARK1 (microtubule affinity regulating kinase 1)
- KEL (Kell metallo-endopeptidase (Kell blood group))
- LGALS8 (galectin 8)
- SNW1 (SNW domain containing 1)
- LDHA (lactate dehydrogenase A)
- DYNLT2 (dynein light chain Tctex-type 2)
- SLC18B1 (solute carrier family 18 member B1)
- PCLO (piccolo presynaptic cytomatrix protein)
- DDX1 (DEAD-box helicase 1)
- PRDM4 (PR/SET domain 4)
- HIVEP1 (HIVEP zinc finger 1)
- SMIM1 (small integral membrane protein 1 (Vel blood group))
- GIGYF1 (GRB10 interacting GYF protein 1)
- RSF1 (remodeling and spacing factor 1)
- MARCHF7 (membrane associated ring-CH-type finger 7)
- PUS7 (pseudouridine synthase 7)
- PCNX4 (pecanex 4)
- CCDC25 (coiled-coil domain containing 25)
- PSMD9 (proteasome 26S subunit, non-ATPase 9)
- MAGI3 (membrane associated guanylate kinase, WW and PDZ domain containing 3)
- TNS1 (tensin 1)
- KHNYN (KH and NYN domain containing)
- TOM1 (target of myb1 membrane trafficking protein)
- ABCC6 (ATP binding cassette subfamily C member 6)
- APOM (apolipoprotein M)
- GPRIN1 (G protein regulated inducer of neurite outgrowth 1)
- C1orf115 (chromosome 1 open reading frame 115)
- PGF (placental growth factor)
- NUDT7 (nudix hydrolase 7)
- PIP4K2A (phosphatidylinositol-5-phosphate 4-kinase type 2 alpha)
- SLC60A2 (solute carrier family 60 member 2)
- CCDC93 (CCC complex scaffolding subunit CCDC93)
- UBE2D4 (ubiquitin conjugating enzyme E2 D4)
- ZNF350 (zinc finger protein 350)
- TIPIN (TIMELESS interacting protein)
- POP7 (POP7 ribonuclease P/MRP subunit)
- POT1 (protection of telomeres 1)
- SLC30A9 (solute carrier family 30 member 9)
- ZNF7 (zinc finger protein 7)
- AKR1C3 (aldo-keto reductase family 1 member C3)
- SCN11A (sodium voltage-gated channel alpha subunit 11)
- SCML2 (Scm polycomb group protein like 2)
- STMN1 (stathmin 1)
- HNRNPM (heterogeneous nuclear ribonucleoprotein M)
- DNAH14 (dynein axonemal heavy chain 14)
- CHST7 (carbohydrate sulfotransferase 7)
- GPS1 (G protein pathway suppressor 1)
- GORAB (golgin, RAB6 interacting)
- AIM2 (absent in melanoma 2)
- CD40 (CD40 molecule)
- FBXL3 (F-box and leucine rich repeat protein 3)
- THOC5 (THO complex subunit 5)
- STIL (STIL centriolar assembly protein)
- ZNF140 (zinc finger protein 140)
- RSL24D1 (ribosomal L24 domain containing 1)
- ZNF689 (zinc finger protein 689)
- VKORC1L1 (vitamin K epoxide reductase complex subunit 1L1)
- CNFN (cornifelin)
- GOLGA8A (golgin A8 family member A)
- TOMM5 (translocase of outer mitochondrial membrane 5)
- MYD88 (MYD88 innate immune signal transduction adaptor)
- NFIA (nuclear factor I A)
